LJP005 A375 24H-enzastaurin-1.11
Homo sapiens, Enrichr library LINCS L1000 Chem Pert

Set type: genes differentially expressed after treatment with a drug or compound
Resource: https://clue.io/

Up-regulated or higher (78):
- AHR (aryl hydrocarbon receptor)
- ANXA4 (annexin A4)
- ARL4C (ARF like GTPase 4C)
- ASS1 (argininosuccinate synthase 1)
- ATP1A2 (ATPase Na+/K+ transporting subunit alpha 2)
- BMP4 (bone morphogenetic protein 4)
- C1orf54 (chromosome 1 open reading frame 54)
- CCL2 (C-C motif chemokine ligand 2)
- CCN3 (cellular communication network factor 3)
- CD200 (CD200 molecule)
- CD74 (CD74 molecule)
- CFB (complement factor B)
- CFLAR (CASP8 and FADD like apoptosis regulator)
- CRABP2 (cellular retinoic acid binding protein 2)
- CSAD (cysteine sulfinic acid decarboxylase)
- CTSK (cathepsin K)
- DDX60 (DExD/H-box helicase 60)
- DGLUCY (D-glutamate cyclase)
- EIF1AY (eukaryotic translation initiation factor 1A Y-linked)
- EPHX1 (epoxide hydrolase 1)
- FRZB (frizzled related protein)
- GAD1 (glutamate decarboxylase 1)
- H2AC6 (H2A clustered histone 6)
- HLA-B (major histocompatibility complex, class I, B)
- HLA-DPA1 (major histocompatibility complex, class II, DP alpha 1)
- HLA-DRA (major histocompatibility complex, class II, DR alpha)
- HLA-DRB1 (major histocompatibility complex, class II, DR beta 1)
- IARS2 (isoleucyl-tRNA synthetase 2, mitochondrial)
- IFI44L (interferon induced protein 44 like)
- IFI6 (interferon alpha inducible protein 6)
- IFIH1 (interferon induced with helicase C domain 1)
- IFIT1 (interferon induced protein with tetratricopeptide repeats 1)
- IFITM1 (interferon induced transmembrane protein 1)
- ITGA7 (integrin subunit alpha 7)
- KAZN (kazrin, periplakin interacting protein)
- LAMP5 (lysosome associated membrane protein 5)
- LGALS3 (galectin 3)
- MAF (MAF bZIP transcription factor)
- MECOM (MDS1 and EVI1 complex locus)
- MEIS1 (Meis homeobox 1)
- MINDY1 (MINDY lysine 48 deubiquitinase 1)
- MSLN (mesothelin)
- MTMR4 (myotubularin related protein 4)
- MUC1 (mucin 1, cell surface associated)
- NDRG3 (NDRG family member 3)
- NEFH (neurofilament heavy chain)
- NQO1 (NAD(P)H quinone dehydrogenase 1)
- NR2F1 (nuclear receptor subfamily 2 group F member 1)
- OPN3 (opsin 3)
- ORAI3 (ORAI calcium release-activated calcium modulator 3)
- PCP4 (Purkinje cell protein 4)
- PDE4DIP (phosphodiesterase 4D interacting protein)
- PIR (pirin)
- PLPPR4 (phospholipid phosphatase related 4)
- PRUNE2 (prune homolog 2 with BCH domain)
- PYCARD (PYD and CARD domain containing)
- RGS1 (regulator of G protein signaling 1)
- RHOV (ras homolog family member V)
- SCG2 (secretogranin II)
- SELENBP1 (selenium binding protein 1)
- SLC1A4 (solute carrier family 1 member 4)
- SLC6A8 (solute carrier family 6 member 8)
- SNAP25 (synaptosome associated protein 25)
- SOX2 (SRY-box transcription factor 2)
- STMN2 (stathmin 2)
- SULF1 (sulfatase 1)
- SULT1A1 (sulfotransferase family 1A member 1)
- SYT11 (synaptotagmin 11)
- TBX2 (T-box transcription factor 2)
- THBS2 (thrombospondin 2)
- TIPARP (TCDD inducible poly(ADP-ribose) polymerase)
- TLE1 (TLE family member 1, transcriptional corepressor)
- TMEM35A (transmembrane protein 35A)
- TPP1 (tripeptidyl peptidase 1)
- TRIM22 (tripartite motif containing 22)
- VCAM1 (vascular cell adhesion molecule 1)
- VDAC1 (voltage dependent anion channel 1)
- WFDC1 (WAP four-disulfide core domain 1)

Down-regulated or lower (40):
FGF13 TGFBR2 CCNE2 CDC25A STC1 KIF14 GINS2 GPX3 HSPA1A CDC45 IGFBP3 ITM2A FABP5 CXCL1 CCND1 SFN DTL TNFRSF12A ANXA1 MCM10 CD55 SHCBP1 CD24 AREG CSGALNACT1
GPRC5A THBS1 EIF5A RFC2 EFHD2 CCN1 TUBB6 SLC39A8 CDC6 CSRP2 KRT81 TMPO DLK1 RGS2 POLE2
